Gene list: WARS2
Species: Homo sapiens
Database: Harmonizome dataset LINCS L1000 CMAP CRISPR Knockout Consensus Signatures
Description: tryptophanyl tRNA synthetase 2, mitochondrial. Aminoacyl-tRNA synthetases catalyze the aminoacylation of tRNA by their cognate amino acid. Because of their central role in linking amino acids with nucleotide triplets contained in tRNAs, aminoacyl-tRNA synthetases are thought to be among the first proteins that appeared in evolution. Two forms of tryptophanyl-tRNA synthetase exist, a cytoplasmic form, named WARS, and a mitochondrial form, named WARS2. This gene encodes the mitochondrial tryptophanyl-tRNA synthetase. Two alternative transcripts encoding different isoforms have been described. [provided by RefSeq, Jul 2008] (NCBI Entrez Gene Database, 10352)
Link: https://ncbi.nlm.nih.gov/gene/10352
Set type: gene perturbation
Association: gene-gene associations by differential expression of gene A following perturbation of gene B
Measurement: gene expression by L1000 assay

Increased expression (249):
XIC, SCGB2A1, IFI27, SNAP25, RGS4, GCH1, TAC1, CDC42EP3, SST, PLAT, SYT1, EMX2, WIF1, SMC1A, OXA1L, PCSK1N, EIF2S3, GULP1, CRABP2, KDM6A, AHNAK2, GJA1, MATN2, CHP1, STMN2,
NRGN, CDH1, SCGB1D2, FXYD3, DSP, PITX3, DKK1, S100A2, SERPINI1, RRAS2, CA2, IFIT3, THBS1, RCAN1, KCNJ15, DDX10, ISG20, KRT6A, IFIT1, WARS1, SERPINB2, ADD3, COCH, H2BC5, INHBA,
KLK5, CEP15, ASRGL1, AHNAK, NDRG1, GAD1, MNAT1, CXCL14, GAB2, MMP11, HSPA2, NAV3, MKNK2, COL16A1, EIF3H, PRUNE2, FBXL12, KRT5, NVL, ADAT1, TLCD3A, SCPEP1, ISG15, HAL, ERAP2,
GPR137B, PCLO, MSLN, CRIP1, ARPP19, VEGFA, CACNA2D3, IFIH1, GREM1, EPCAM, PBX3, AUTS2, CLDND1, DDIT3, CALB1, ADAMTS1, RIPK2, BTG1, UCHL1, C14orf132, PPP1R15A, STAT1, CHRNA3, RAB38, GADD45A,
KRT6B, TLR4, GPI, PODXL, UBE2L6, CDK5R1, OPHN1, KRT23, AQP3, NSG1, TPBG, NEFM, FGF1, CALML5, FLRT3, MX2, FOLR1, GPNMB, ALDH1A3, TAGLN2, GATM, SCG5, MME, SLC18A1, KLF5,
ADIRF, ARPP21, DPEP1, REEP1, DAZAP2, PAK1, AGPS, NOS3, MAL, ALDOB, TGIF1, PRAME, CST6, ELOVL4, UMOD, IFI6, CRYM, RIMBP2, MX1, CDCA4, ISL1, APLP1, SOX17, PENK, MYO1C,
NSG2, ARHGEF3, COX7A2L, AK5, GOLT1B, SMURF2, ALCAM, IRF9, SNCA, KHDRBS3, SNHG32, KLF2, PLPPR4, PSMD6, RPP40, CTSV, STXBP6, ENTPD3, ETS2, DNAJA3, WFDC2, EHF, GPR88, SPRR1B, BEX1,
VLDLR, GPR37, LAMP5, ATP2B1, LAMP3, CYB5A, CEMIP, SARS1, TNNT1, PDLIM1, SOCS2, KRT15, GALNT3, H2BC9, HERPUD1, OGDHL, PLEKHJ1, KRT14, APOL1, DUSP6, PRSS12, CLNS1A, TEX10, PLPP2, DKK4,
SERPINA1, GRIA2, CSTA, NQO1, TYRP1, PLAAT4, SULT1C2, RGS7, TNFRSF12A, MOAP1, CYB5R2, NEBL, AK4, TMEM260, DNAJB9, PPP3CA, H2BC12, IRF1, CDKN1A, CAB39, ARF6, GUCY2C, ZIC1, KLK7, ALDH3B2,
RPS5, CLIC3, ATP5MJ, IGBP1, AMZ2, MYOF, PFDN5, HBEGF, KLF4, NR1D2, DKK3, CACNA1A, BTG3, KCNK12, CCNA1, CCNF, RET, SNAPC1, DYNLRB1, CAPN3, KRT16, CFLAR, CALML3, SULF1

Decreased expression (250):
RPS4Y1, KDM5D, EIF1AY, PCNA, MCOLN1, CASP10, LYZ, DDX3Y, RBPMS, RARRES2, A2M, GPX3, NR2F1, S100A8, ABCC3, NID2, YME1L1, CP, CHI3L1, PLIN1, SLC46A3, PLA2G2A, CD163, RB1, LTF,
RARRES1, DHDDS, ALOX5, TIMP4, SNX10, TGFBI, HLA-DQA1, VWF, MGLL, SLC39A14, CEBPA, JCHAIN, BHLHE41, RXRA, ZBTB35, ADIPOQ, SPINK2, SORBS1, IQGAP2, SLC24A3, C1QB, TFPI, EPAS1, ADAM9, LCP1,
MS4A4A, ACKR1, CD209, F3, DEPP1, CUX1, C1QA, CYBB, ITIH2, HSD11B1, POLR2D, COQ8A, BTBD3, CTSZ, FRZB, CHRDL1, CCL18, TIMP3, RERE, NMB, C5AR1, FABP7, PBX1, CCND2, CDA,
SUB1, CD300A, CHMP6, CPM, KCND3, ZBTB20, KAZN, FCER1G, AQP9, SCD, TMEM158, AOC3, SLC25A13, COL6A1, ASPH, GRAMD4, IKZF1, SLCO2B1, PMM2, COL6A3, KIF1B, NRCAM, BMI1, CSGALNACT1, HMGB1,
ZMIZ1, SYNM, PHACTR2, AHSG, DNAJC12, SPARCL1, NACC2, PLVAP, CCR5, RBM26, LEP, CSF2RB, COL6A2, PDE9A, CDO1, FHL1, SYNPO, PLXNB2, CLU, STAB1, ORM1, POR, VSIG4, ANGPTL2, PER3,
CLPX, PROM1, TERF1, CDK2AP1, DIXDC1, ARID1A, FGG, IGSF6, CD320, C1R, FCGR2B, REG3A, ABCG2, ZMYM2, FAM30A, DHFR, CD14, CCL8, SLC37A4, GSTT1, SKIC3, SKP2, VPS37B, PACSIN2, TBC1D9B,
TMEM100, COL4A2, CD38, TM4SF1, TSPAN13, CXCL5, ADGRF5, SERPINF1, ITM2A, SUCLA2, NPTX2, FAM13A, ZC3H13, GLA, APOB, TYROBP, NUSAP1, LEPR, TRIM24, ZNF589, KMO, ST6GAL1, SNRPB, PCDH17, KANK2,
NPY1R, USP9Y, GNE, RBM8A, TMX4, FCGR3B, COL3A1, FGA, ARFGAP3, ACACB, CAMP, RRBP1, KIF21B, USP47, SORL1, NOTCH2, FPR1, DCHS1, SERPINE2, CHD9, CRTC3, MERTK, C1S, GAS1, CCL4,
G0S2, RCBTB2, COBL, MAOB, CILP, COX7A1, TNS3, SLC19A1, TMCC1, PPP1CB, AGR2, MAN2A2, ADARB1, ARHGEF40, ZEB1, F5, FUS, ACD, KCTD9, SNX5, TNS1, SMARCC2, ARL6IP1, ANKRD36, HMG20B,
HK2, MIOS, ABAT, CYP1B1, EHBP1, FPR3, ALDH1A1, MMP12, IQCE, MYCN, SREBF1, GTSE1, IGFBP1, CITED1, CKS1B, LRP1, PON2, CLEC3B, STEAP3, DLG5, GSPT1, UPF3A, ACSL3, MICU2, CHST15
